Gene set: JMJD8
Species: Homo sapiens
Database: Harmonizome dataset LINCS L1000 CMAP CRISPR Knockout Consensus Signatures
Description: jumonji domain containing 8 (NCBI Entrez Gene Database, 339123)
Link: https://ncbi.nlm.nih.gov/gene/339123
Set type: gene perturbation
Association: gene-gene associations by differential expression of gene A following perturbation of gene B
Measurement: gene expression by L1000 assay

Increased expression (250):
DNAJA3, FABP4, GOLGA8A, TIMP3, PTCH1, TSPAN8, PTGS2, SPINK1, CXCL8, NEAT1, ITGA6, AKAP8, LGALS3BP, DDX21, CARMIL1, BEX1, CEBPB, SERPINB5, NRN1, CAV1, EHD3, SLC6A14, AKR1B10, LOXL2, EIF2S3,
CDC42SE1, PHLDA1, PKD1P1, LCP1, NPIPA1, TP63, GPX2, TCTA, XIC, GDF15, STC2, KRT17, ACADVL, ATF3, CRK, SULT1C2, AHNAK, SEMA5A, HSPB8, LRP4, SEMA3C, CXCL1, STAT6, ZMAT3, EDNRB,
BEX3, PPARG, IRS2, ABCC1, PLXNA1, SCD5, PLSCR3, OPHN1, TENT5A, BCL3, ITGA3, VEGFA, TXLNA, KRT14, BMP2, SPON2, ASAP1, MCM2, MET, ARGLU1, TCN1, LAMB3, NAV2, ACTN4, STX16,
DYNLL1, CXCL5, BRD4, MX2, SYNM, RASA4, PCDH17, SLC39A14, MATN2, SLC7A11, DOCK9, SLC7A1, TNFRSF10B, ASS1, SEC14L1, SH3BGRL3, SQSTM1, ITPKB, AKAP12, FCGBP, HMOX1, LHFPL6, FABP5, ITPR3, SOX4,
FSTL1, PILRB, HSPA1A, RELB, VEGFD, CTTN, NES, IL1RN, GPC3, CNTN1, UBE2H, IL6, CST1, VCL, MIR22HG, COL6A2, S100P, TFAP2C, HEY1, C1S, RNF128, RREB1, PNN, FLT1, MXI1,
FBXL12, MIA, CCNL2, FKBP11, PNISR, MID1, RBM39, PDZD2, STK10, EMP2, TBX3, APOLD1, SPATA20, RTN2, PLOD3, EZR, RBM26, RAB11FIP1, ZC3HAV1, KPNB1, CD93, OGT, TAX1BP1, VAMP1, FN1,
BST2, OLFML2A, MBNL2, SPRED2, VWF, RND3, ZNF281, EEF1A2, EGFL6, LRP8, ELF1, GSDMB, NOTCH2NLA, XAF1, RAB29, ADAT1, CRYAB, PLIN2, SLCO4A1, SETD5, ADAM12, SPRY2, GRB10, CEACAM1, NDE1,
MVP, DUSP4, MAFF, IFI6, CASP2, GTPBP2, MAST2, LUM, ABHD4, UBE2G2, FHL2, PCSK5, PLAT, WDR45, COL6A1, C14orf132, GSTK1, LBH, RABEP2, HECA, DST, RNF187, TRIM22, FOSB, TESC,
ZFC3H1, ZKSCAN1, DDX3X, CXCL3, SLC16A1, MGLL, ARHGEF40, SLC25A37, ISLR, MARF1, DNAJB2, LGALS4, FOXO3, SERPINB1, MGP, SNRNP70, PIM1, TARBP1, CHST3, LAMA3, MMP3, INSR, HEATR1, IVNS1ABP, ITIH5,
BCL2L2, EFEMP2, CITED1, RGS13, EPHA2, RBMS1, IRAK1, BSDC1, TAOK3, FAM50A, CDC37, GATAD1, AZGP1, HNRNPH1, AHCYL2, MAGEA3, IGFBP6, CBX7, IGF2R, MYBPC1, HMGA1, ZBTB35, CALCOCO1, ATF4, LIMCH1

Decreased expression (250):
SSBP2, MAP7, TXNDC9, WASHC4, LTF, POLE2, MYB, SPON1, CLU, GAPDH, GALNT3, VTCN1, GCA, MLF1, COMP, CENPU, RPA3, GINS2, EMX2, DCK, MS4A6A, COMMD8, CETN2, CD9, PLOD2,
PCP4, CYP1B1, ALDH2, PRKAR2B, MCUB, RTN1, GOLT1B, SELENOP, NPY, ORC4, PCLAF, TPPP3, RPS5, NMU, TMEM14B, PRPF4, CKS2, SC5D, NUSAP1, TMEM165, ZCCHC10, RLIG1, CCNB2, OSBPL8, EAPP,
GUCY1B1, NSL1, DPYD, WT1, SPA17, HOXB6, VBP1, DLK1, PTPRD, HOXB2, ATP5F1C, HADHA, NME5, HMGB3, DNTT, SAR1B, MAD2L1, NVL, EVI2A, HDAC2, HS2ST1, TCL1A, FBXO3, DEGS1, SNRPG,
SPAG1, ICA1, TMEM126B, LY86, CRIP2, SLC15A2, ITGB3BP, CXCL11, CILP, PEX3, TMEM47, MCM6, PLEKHF2, PPP2R3C, POLB, RWDD1, CEL, RUVBL1, HSBP1, AZI2, RAB11FIP2, CDS1, ARL3, GNAO1, DSE,
SGMS1, LST1, BBOX1, ACAT1, HMGB2, PRKACB, SLC44A4, ELOVL6, CYBRD1, SCGB1D2, PXMP2, LRP2, ATF1, HDAC9, LIPT1, EAF2, CYFIP2, BIRC5, CSTA, DLGAP5, H2AX, ADI1, CCNA2, TRPS1, PSMB3,
EFHC2, NAT1, GUCY2C, AKAP7, TEX30, SEC23A, AKR7A3, ALOX5, MTCH2, PSMD10, CDC42EP3, CAPZA2, ARPC5, PHTF2, MAL, PHYH, HPF1, CXCL9, ZBTB18, IDH2, IFT52, DCXR, ESD, BANK1, THBS1,
IGLL1, LRRC15, MAP3K5, CRIP1, MED28, CDK1, DPYSL2, SYNGR3, TNFSF13B, RAB25, RNASE2, IFT57, VRK1, LACTB2, GRB14, TSPAN6, AKR7A2, WDR7, BCAP29, RNF167, TCEAL1, PDCD10, TIMM8B, SLC25A14, TXNL1,
PON2, TGFB3, DNALI1, CLGN, ESRP1, RAI2, LAMP2, NREP, LGALS2, SPATA7, SUCO, TSPYL4, COPS3, JPT2, FCER1A, NPTX2, CD2, TMEM231, ATP5PB, GPN3, CKS1B, GARS1, TUBA4B, THAP1, CPVL,
FRMD4B, STMN1, SETMAR, TXNIP, S100A7, OLR1, STK3, GALNT1, STMN4, SPTSSA, AASDHPPT, CCNE2, GLIPR1, PSMA6, SKP1, ASF1A, MNS1, FOXJ1, TMEM106B, SLC27A2, COXFA4, RBX1, CD48, EIF4A3, SLC39A8,
INSIG1, NEK2, KDELR2, SCGB2A1, RAB33B, DRC8, AIMP1, DOCK4, METTL18, DEPTOR, CRISP3, METRN, S100A9, SDHAF3, GCHFR, IMPA2, ABHD10, MICU2, UBE2N, MYCN, SMPDL3A, SNX11, MRPL42, COQ8A, CNOT8
